Organism: Homo sapiens
Source: Enrichr library RNAseq Automatic GEO Signatures Human
Set type: genes differentially expressed between conditions of a GEO RNA-seq study

Up-regulated or higher (250):
AASDHPPT ABL1 ABRAXAS2 AC009060.2 AC013264.1 AC069513.1 AC255361.1 ADM AKAP12 ANTXR2 APPL1 ARCN1 AREG ARHGAP18 ARL4C ARL8B ARRDC3 ATF6 ATP2B4 ATP6V1B2 B4GALNT3 BBS12 BHLHE40 BICC1 BMI1
BNIP3L BTBD8 BZW1P2 CAB39 CANX CCDC80 CCSAP CDCP1 CDKN1C CEBPB CETN2 CFAP97 CH17-296N19.1 CHMP5 CISD2 CLPTM1 COA7 CPD CREB3L2 CREM CTC-435M10.3 CTDSP2 CXorf38 CYP1B1 DDX6
DNAJB9 DPP10 DSG2 DUSP5 EDIL3 EFNA5 EIF5A2 EIF5AL1 EMP1 ENPP1 EPRS1 ERG28 ERO1A EVI2A F11R F2RL1 FAM117B FAM174B FOSL1 FTL GCOM1 GFER GJA1 GMFB GNG5
GNS GOLGA5 GOLPH3 GPAT3 GPC6 GPD2 GPHRA GPR161 GPSM2 GSTT1 H1-0 HAPSTR1 HES6 HINT3 HIPK2 HK2 HLA-V HMGB3 HNRNPH2 HRH1 HSP90B1 HSPA13 HSPA5 IDS IFT56
IRF2BPL ITGA2 ITGB1 ITPKB ITPR1 JUNB KLHL4 LAMC1 LIPA LITAF LMAN1 LOC102723475 LOX LRP1 LRRC15 LRRC75A LTBP1 MAP4K3 MBNL2 MCL1 MEF2D MEX3C MMP14 MT-CO1 MT-CYB
MT-ND1 MT-ND2 MT-ND3 MT-ND4 MT-ND4L MT-ND5 MT-ND6 MT1X MT2A MTRNR2L12 MTRNR2L8 MUC1 MXI1 NAMPT NFATC3 NNT NT5E NTN4 NUCB1 OLFML2A OPA1 P4HA1 PABPC1 PAK2 PCYOX1
PGRMC2 PIGA PJA2 PKNOX2 PLIN2 PLXNA2 PMP22 PPP1CB PPP1R3C PPP2R3A PPP2R5C PPP3CC PRKCA PRKCE PSMC1P1 PSMF1 PTCH2 PTGS2 PTP4A1 RAB14 RAB31 RAB3GAP1 RAB7A RAB8A RAD23B
RALGAPA2 RCAN1 RCOR1 RDX RIOK3 RNASEK RNF111 RNF214 RP11-1223D19.2 RP11-290H9.2 RP11-466H18.1 RP11-474G23.1 RP11-49K24.6 RP11-756P10.3 RPL17-C18orf32 RSL1D1 S100A11 S1PR3 SCD SEL1L SERP1 SERPINB9 SEZ6L2 SGMS2 SH3GLB1
SH3PXD2B SHISA2 SHROOM1 SIK1 SLC2A3 SLC35E1 SLC44A1 SLC6A8 SLC7A5P2 SNX15 SOX4 SPPL3 SRF SRPRB STBD1 STC1 TGFA TLR1 TMED10 TMEM123 TMEM164 TMEM230 TMEM59 TNFRSF6B TNS1
TPD52 TRIQK TSPAN5 TSPAN9 TXNDC5 UBE2B UBE2Q2 UFL1 UFM1 UGP2 VLDLR VPS26A WASF2 WDR74 WIPF1 WWTR1 XPO4 YWHAG ZBTB9 ZFP36L1 ZMYND11 ZNF358 ZNF579 ZNF628 ZRSR2P1

Down-regulated or lower (250):
CCT6A3P, SGSM2, DNAH2, THNSL2, MSANTD2, SPEG, ZNF141, SZT2, RGL4, RP11-574F21.3, PMS2P6, PLEKHG5, FRA10AC1, EHMT1, GMPPB, LENG8, SEMA3B, ARGLU1, RP4-800G7.2, CDRT15, SIRT7, XXBAC-BPG246D15.9, CD163, GPHRB, BRICD5,
RPL7P26, LRCH4, AC009014.3, HOOK2, BLOC1S5-TXNDC5, TMEM259, RP11-330M2.4, CASZ1, UGT2B4, ORC6, RP11-646I6.3, SERTAD4BP, HERC2P9, SUZ12P1, SLC27A5, RDH16, LDLRAD1, PPP2R2D, ULK4P3, PLEKHA7, RP11-176H8.1, RP13-104F24.1, NAPRT, ALS2CL, CNGB1,
LMNTD1, RP11-33O4.2, RPS6P20, NISCH, HDAC4, ARRDC1, ZNF692, RP11-411B6.6, FERRY3, KIFC2, DMPK, FBXO41, TMEM145, LYPD5, STK25, PIWIL2, ARFRP1, DPY19L1P1, SPN, ABCB8, SLC25A29, PSMC3IP, AFG3L1P, PRRG4, NPIPA1,
AP1G2, RP11-758N13.3, MAGED4, CDK5RAP3, ACAP3, DRAXIN, OSGEP, GTF2IP20, NVL, C10orf143, LA16C-431H6.6, GPR78, CPSF1, SLC16A10, SLC1A6, ARL17A, CSAD, ZNF559-ZNF177, ADAMTS7P4, GFRA1, TMEM63A, RP4-569D19.5, AC240274.1, MUM1, HERC2P2,
FAM219B, EDRF1, DBH, RP11-298I3.5, PLXNB3, PILRB, NAPB, CD33, PLA2G4C, ACOT11, RNF207, MXD3, ZNF786, OPLAH, ZNF7, CROCCP3, EVPL, RP11-927P21.5, DENND4B, CLBA1, TONSL, SH3GLB2, C1orf159, KLHL17, AC008810.1,
KLHL42, DUS1L, CREBZF, AHSA2P, EXO1, RP11-22B23.1, ARFGAP1, TXNRD3, RGPD6, RP3-522J7.5, KCTD6, TMPRSS9, SLC19A4P, TREH, ACTL11P, TARS3, SMG1P1, RPL7P21, CUL9, C1QTNF3-AMACR, MATCAP1, BRD8, FAM193B, LRSAM1, EIF3CL,
ZNF556, FANCA, GOLGA8J, AC093838.4, COL7A1, POLR2J2, SLC17A9, SEPTIN8, CACNB1, ACTR3C, ARHGAP8, PARVB, NECAB3, LPIN1, RAB26, ZNF718, RHBDF1, OR10V3P, TOGARAM2, LZTR1, DOC2A, NIPAL4, AZU1, CTD-2319I12.10, BHMT,
LY6G5B, RP11-958N24.1, LRRC14, NSUN5P1, IGDCC4, CSPG4P11, CTD-2666L21.1, ZNF589, PAIP1P1, TMEM105, CHKB, CDK11A, OPRD1, BRCA2, PLEKHG6, MIB2, CDH3, FAM153CP, FCHSD1, STAG3L2, ABCA7, ZNF334, OFD1, AC138969.4, TMC1,
TAS1R3, INPP5E, RHPN1, WASH6P, ECHDC2, PCSK7, RP11-345P4.6, RPL32P3, SHPRH, C4BPB, FAM229A, MSH5-SAPCD1, E4F1, RP11-597G23.1, AL135745.1, WDFY2, ATG4B, FAM157A, NAT9, HDAC6, FSTL4, SYTL4, TRPV1, PLXNA3, CHTF18,
CTD-3138B18.4, FRG1BP, GTF2H2C, SS18L1, ARHGEF39, GBA2, DCUN1D2, RP11-347C12.1, THBS3, TCIRG1, PRSS27, VWCE, IRF9, DDX12P, TUBGCP6, CTSW, ABCC5, SPPL2B, RNF112, ST8SIA6, HSF4, PARP12, FBXL18, ZNF559, FUT2

Gene set: Studying Selectivity Degrading Hypoxia-Associated GSE129307 1
Study: GSE129307
